Organism: Homo sapiens
Source: Harmonizome dataset LINCS L1000 CMAP Signatures of Differentially Expressed Genes for Small Molecules
Set type: small molecule perturbation
Association: gene-small molecule associations by differential expression of gene following small molecule perturbation
Measurement: gene expression by L1000 assay

Increased expression (101):
1060P11.3, ABCB1, ACKR3, ADIRF, ANPEP, ATF3, AZGP1, BAG3, BEX4, BHLHE41, BID, BTG2, CCL2, CCN1, CCNL1, CDKN1B, CHN1, COL15A1, COL1A1, CPE, CXCL8, DDIT3, DDIT4, DENND1B, DNAJB1,
DOK5, DUSP1, DUSP2, EGFL6, EGR1, EGR3, FN1, FOLH1, FOS, FOSB, FOSL1, GADD45A, GADD45B, GALNT3, GBP1, GEM, GPM6B, GUCY1A1, GULP1, H2BC8, HES1, HLA-DQA1, HLA-DQB1, HMOX1, HSPA1A,
HSPA6, HSPA8, HSPH1, IER2, IER5, IGFBP7, JUN, JUNB, JUND, KRT19, L1CAM, MAFF, MME, MMP12, MSMB, NFIL3, NFKBIA, NPY, NR3C1, NR4A1, NR4A2, NRIP1, PCK1, PHIP, PLEKHA5,
PLK2, PLOD2, PMM2, PPP1R15A, PTPRK, PTPRO, RGS1, RND3, SCGB1D2, SEZ6L2, SPINK1, SPON1, SRGN, SST, TCIM, TDO2, TMSB15A, TNFAIP3, TRIM2, VEGFA, WSB1, ZFP36, ZFP36L1, ZNF586, ZSCAN18,
ZW10

Decreased expression (64):
- ITGB1BP1 (integrin subunit beta 1 binding protein 1)
- IGKV1-5 (immunoglobulin kappa variable 1-5)
- SPRR1B (small proline rich protein 1B)
- MARCKSL1 (MARCKS like 1)
- SS18 (SS18 subunit of BAF chromatin remodeling complex)
- RPA3 (replication protein A3)
- DLD (dihydrolipoamide dehydrogenase)
- CTSH (cathepsin H)
- PGAM1 (phosphoglycerate mutase 1)
- IFI30 (IFI30 lysosomal thiol reductase)
- KRT1 (keratin 1)
- CEMIP2 (cell migration inducing hyaluronidase 2)
- RBP1 (retinol binding protein 1)
- FLG (filaggrin)
- CTSS (cathepsin S)
- MEGF9 (multiple EGF like domains 9)
- CA2 (carbonic anhydrase 2)
- EPB41L2 (erythrocyte membrane protein band 4.1 like 2)
- ATP1B3 (ATPase Na+/K+ transporting subunit beta 3)
- MMP7 (matrix metallopeptidase 7)
- LEPR (leptin receptor)
- APMAP (adipocyte plasma membrane associated protein)
- SLC47A1 (solute carrier family 47 member 1)
- SPP1 (secreted phosphoprotein 1)
- GRN (granulin precursor)
- PROM1 (prominin 1)
- TLR4 (toll like receptor 4)
- CDA (cytidine deaminase)
- COL4A3 (collagen type IV alpha 3 chain)
- TMEM45A (transmembrane protein 45A)
- ABCA1 (ATP binding cassette subfamily A member 1)
- TXNL4A (thioredoxin like 4A)
- HDGFL3 (HDGF like 3)
- YTHDF1 (YTH N6-methyladenosine RNA binding protein F1)
- PRPF4 (pre-mRNA splicing tri-snRNP complex factor PRPF4)
- KAZN (kazrin, periplakin interacting protein)
- HPGD (15-hydroxyprostaglandin dehydrogenase)
- RABAC1 (Rab acceptor 1)
- RTN3 (reticulon 3)
- FBXO11 (F-box protein 11)
- PRKCZ (protein kinase C zeta)
- EPN2 (epsin 2)
- MTSS1 (MTSS I-BAR domain containing 1)
- POLR2L (RNA polymerase II, I and III subunit L)
- TCL1A (TCL1 family AKT coactivator A)
- ALOX5 (arachidonate 5-lipoxygenase)
- SORBS3 (sorbin and SH3 domain containing 3)
- TCN1 (transcobalamin 1)
- IFITM1 (interferon induced transmembrane protein 1)
- FXYD2 (FXYD domain containing ion transport regulator 2)
- ANO1 (anoctamin 1)
- SLC31A2 (solute carrier family 31 member 2)
- PIP (prolactin induced protein)
- POLR2I (RNA polymerase II subunit I)
- CRIP1 (cysteine rich protein 1)
- JAG1 (jagged canonical Notch ligand 1)
- CAV2 (caveolin 2)
- HERC5 (HECT and RLD domain containing E3 ubiquitin protein ligase 5)
- CA12 (carbonic anhydrase 12)
- MET (MET proto-oncogene, receptor tyrosine kinase)
- ZNF185 (zinc finger protein 185 with LIM domain)
- HLA-DPB1 (major histocompatibility complex, class II, DP beta 1)
- PCSK6 (proprotein convertase subtilisin/kexin type 6)
- PSPH (phosphoserine phosphatase)

Gene list: BRD-K25737009_-666_SW480_6.0_h_40.0_um
